Gene list: GSE220520 3 V 4 ETHANOL MOUSE
Species: Mus musculus
Database: Enrichr library RummaGEO DrugPerturbations 2025
Study: GSE220520
Set type: genes differentially expressed after treatment with a drug or compound
Resource: https://rummageo.com/

Up-regulated or higher (816):
Dnmt1, Sox9, Adora1, Aldh3b1, Edem3, Slpi, Numbl, Pkm, Zc3h13, Psma7, Mrpl17, Rubcnl, Fndc3b, Kras, Rabepk, B9d2, Psmb2, Sybu, Pdcd6ip, Ikbke, Capzb, Cpb2, Cap1, Map3k6, Trpm8, Gnl3l,
Asns, Fgl1, Stt3b, Trim3, Atp6v0a1, Wdr1, Itih3, Mapkapk2, Med24, Tnfrsf1b, Slc11a2, Hpx, Coq7, Lbp, Psmc4, Arfip2, Ccng1, Nmt1, Mtnr1b, Adprh, Cxcl9, Upf2, Plaur, Psme1, Olr1,
Snx11, Ciapin1, Atp2a2, Cd9, Ddx19b, Slc30a5, Krcc1, Dstn, Rras, Lbhd1, Piga, Tubb4b, Stam2, Adrb2, Rab5c, Mbtps2, Eif4e, Gnl2, Nol12, Atp6v0e, Capg, Gprc5b, Abca1, Dnajc12, Mob3c,
Zfp106, Il18bp, Ddx1, Crtc3, Tomm20, Or10j5, Nars1, Tmem128, Caskin2, Cpne8, Txn1, Zfp598, Dennd5a, Enpp4, Ptpn2, Leprotl1, Ccdc88b, Acox2, Adamts4, Adamts1, Csf3, Cct3, Eif4a1, Tfe3, Nup98,
Bmi1, Cebpd, Diablo, Tgm2, Tsen54, Naa20, Pglyrp1, Aifm2, Nlrp12, Psmb5, Etfbkmt, Mgat5, Nnmt, Pakap, Ssx2ip, Arhgap1, Sfi1, Ch25h, Nfkbie, S100a8, Gpatch4, Taf9b, Ptpn11, Cfap69, Cul1,
Lmo4, Tmed9, Pde12, Sergef, Ppp2r2a, Eif4g3, Dpep3, Tbcb, Myo7b, Gnb1, Donson, Fyb2, Lysmd3, Arpin, Traf3, Lrrc59, Crybb3, Erh, Srp19, Prpf31, Ubtd1, Mast1, Trip6, Snw1, Ssu72,
Plpp5, Bcl10, Eif2ak3, Col4a1, Psmb10, Prkx, Kcnj8, Sec61g, Taok2, Tmem9b, Acvr1b, Sde2, Tipin, Tmem120a, Caap1, Scyl2, Pgs1, Arl2bp, Brix1, Fgb, Rdh13, Dcaf5, Kcnt2, Vasp, Carhsp1,
S100a9, Zfp513, Ttpal, Psmc3, Gdap1l1, Socs1, Pros1, Raph1, Arhgef10l, Ufd1, Arf4, Srf, Scn8a, Psat1, Ppm1l, Med10, Exosc9, Nasp, Faap20, Ric8a, Tm9sf4, Nek9, Sec61a2, Iqck, Il17ra,
Rtn4rl2, Polr3d, Ppm1g, Gpm6b, Nupr1, Shkbp1, Sap30bp, Zfp512b, Acp3, Cd2ap, Yrdc, Osbpl11, Gpx3, Psmd13, Klhdc10, Myo16, Polr1e, Farsb, Cyp1b1, Dnajc3, Irak3, Fam135a, APOBEC3H, Pak4, Zbtb7c,
Cdk2ap1, Tifa, Ror1, Ltb4r1, Chmp2b, Barx2, Gtf3c6, Gtf2a2, Syt12, Arl8a, Sf3b3, Fbxw11, Creb3l1, Timp4, Cic, Map7d1, Mdm2, Sys1, Alpk1, Spmip2, Aldh3a1, Lrig2, Sin3b, Yars1, Rab35,
Tmsb10, Pawr, Lox, Rnf185, Ubr5, Scara5, Mettl1, Ik, S100a11, Atp6v1g1, Src, Ifrd1, Mak16, Slc52a2, Tank, Rlf, Selenos, Cd14, Icam1, Vps37c, Psmb3, Dnajb5, Hdc, BOLA2B, Xpo4,
Ppp2cb, Rnf25, Tnip2, Nip7, Ddx39a, Psmd14, Atg16l2, Tmem87b, Csnk1e, Senp3, Syt11, Snx7, Cltc, Slc35b1, Manf, Timp1, Nt5c3b, Gsdmd, Zbtb37, Sod2, Tbc1d10b, Zdhhc3, Rpn1, Madcam1, Synpo,
Kcne4, Tmem181a, Secisbp2, Acod1, Ube2q1, Slc35f6, Psmd4, Akirin1, Gata6, Cd274, Tdg, Dap, Pdhx, Flywch1, Sema4c, Ung, Cldn2, Traf7, Ccdc86, Srgn, Dnah2, Slc16a1, Clec4e, Gde1, Apcs,
Specc1, Slc37a1, Scamp5, Ltv1, Lin28a, Ddx39b, Spmip3, Lrfn3, Prg4, Mrtfa, Cdk16, Skap2, Map4k4, Leng9, Dph3, Pstpip1, Nop58, Slamf9, Ptpn21, Hp, Vps26c, Plrg1, Cerkl, Gjb2, Twf1,
Ube2m, Rpl27, Gfpt2, Nos1ap, Rhbdf2, Zc3h12a, Socs3, Pcsk5, Gas6, Ctdnep1, Vwa2, Il1rn, Pgm1, Il10, Litaf, Dpep2, Thpo, Vcan, Cda, Mvp, TP63, Map3k14, Map3k8, Tmbim4, Alkbh6,
Smim45, Kdm4a, Rad17, Sh3pxd2b, Mrpl54, Fam98a, Marveld3, Pno1, Tax1bp3, Sptlc2, Cidec, Rbpms, Kctd19, Sack1g, Dph5, Tmed7, Scrib, Dpp9, Phactr4, Dnhd1, Slc13a5, Ccr1, Eya3, Fabp12, Ngdn,
Gadd45g, Nipa2, Tab2, Crispld2, Pcm1, Epn2, Steap1, Mthfr, Thbs1, Ube2j1, Prpf38a, Stat3, Klhdc4, Nubp1, Vta1, Dennd2b, Fth1, Psmb4, Rasl10b, Irf7, Cd2bp2, Psma4, Pld1, Pelo, Trem1,
Mknk1, Slc40a1, Ube2s, Sbno2, Nek7, Slc39a14, Ptrh1, Itpa, Nt5c1a, Spryd7, Brip1, Eda2r, Gtf2f1, Ier3, Pdzrn3, Gsk3a, Stx18, Nkx3-1, Slc12a4, Nsrp1, Saa4, Erc1, Irak2, Tspan4, Aaas,
Snrpa1, Rab20, Prkar1a, Aen, Phf5a, Fam199x, Psmc2, Krt18, Ak6, Eif2b2, Tcirg1, Ddx28, Tmed5, Flad1, Arpc3, Fpr2, Ptbp1, Mast2, Lrg1, Tmem119, Ccl5, Ormdl3, Cd63, Mapk7, Itga7,
Sppl2a, Tmprss2, Susd1, Tacc2, Kansl2, B4galt1, Nfil3, Ccdc125, Ell, Il13ra1, Sdcbp, Grn, Steap4, Dnaja2, Gtf2ird1, Strn4, Tapbp, Mt3, Cd302, Ctsl, Pus3, Gan, Ints5, Pnp, Spsb3,
Ptpn12, Cfl1, Mxd1, Megf8, Mat1a, Mapk13, Il36g, Slc25a51, Gpr107, Dlgap2, Afdn, Tanc2, Vxn, Chmp4b, Inhbb, Atp6v1d, Zc3h7a, Mbd6, Nos3, B3galt1, Rasd1, Il1r1, Agtr1a, Ebna1bp2, Mxd3,
Bco1, Hif1a, Nemf, Mad2l2, Wars1, Rab44, Gna13, Rlim, Tmem154, Birc2, Arf6, Tmem167, Gstcd, Serpina10, Clba1, Slx4, Tsr3, Ctps1, Plac8, Plin2, Etv3, Fosl2, Mier2, Camta2, Zmat3,
Samd4b, Kctd3, Mapk8ip3, Hprt1, Pgm3, Strbp, Morf4l2, Fbxo28, Tmed4, Mmadhc, Gripap1, Smg5, Trmu, Prmt1, Asprv1, Snrnp40, Hnrnpl, Isyna1, Brpf3, Eif2s1, Osbpl10, Ppfia1, Msrb3, Nap1l1, Miga1,
Prss16, Mctp2, Cltb, Nek6, Tnfaip3, Ddit3, Tubb6, Fosl1, Tmem82, Isg15, Prdm4, Arl15, Pin1, Rce1, Hexim1, Myd88, Ltbr, Gla, Copg1, Sec13, Zdhhc13, Fam187b, Cfb, Mrap, Smim3,
Grina, Riok3, Tbl1xr1, Plaa, Klhl2, Orm1, Golt1b, Gpr35, Osmr, Vars1, Spns1, Gars1, Arl6, Rrp12, Zbtb8os, Limk1, Tbl2, Cfap300, Creld2, Stimate, Gpr39, Zbtb21, Insc, Picalm, Etf1,
Sema3a, Fcamr, Hspb7, Scrg1, Ibtk, Tmem258, Naa25, S1pr2, Xbp1, Gas2l1, Nfkbia, Aff4, Casz1, Cdc25a, Vmp1, Suco, Calr, Ccp110, Plin4, Sftpd, Tnfrsf12a, Celsr3, Cdipt, Tpm3, Ifitm5,
Pfn1, Gpn2, Lama5, Clcf1, Nacc1, Tmem62, Pla2g12b, Rab34, Mon1a, Atp6v0c, Fcf1, Abcf2, Dnajb11, Heatr1, Ccdc122, Tbc1d24, Xpnpep1, Fkbp1a, Blcap, Il1r2, Pdk3, Stxbp2, Cyb561, Rcan2, Igf2bp1,
Fstl3, Arfip1, Tpcn2, Ppp1r14b, Slc16a6, Nrg4, Tspo, Ccdc120, Rad23b, Lcn2, Tpd52, Cd300lf, Apaf1, Ets2, Flot2, Cstb, Nudt5, Eftud2, Bmper, Nup205, Chi3l1, Sack1a, Dda1, Cttn, Timm10b,
Sema6b, Slc41a2, Spon1, Tpgs1, Plec, Slc10a3, Pbxip1, Znrf1, Ubap1, Mpg, Rgcc, Upp1, Lnx2, Blzf1, Desi2, Tatdn2, Hmces, Psmb8, Cerk, Clec4d, Ca4, Spcs2, Ubd, Procr, Akap12,
Dot1l, Pbdc1, Crlf2, Sdsl, Ocstamp, Fgg, Snx10, Nus1, Igdcc4, Cd93, Coq8b, Rnf149, Rhbdd2, Mmp9, Arpc1b, Fabp4, Cblb, Phlda3, Qsox2, Kctd17, Spats2, Nfkbib, Slc41a1, Flot1, Eif6,
Klf6, Epb41, Cd47, Marchf5, Rgs14, Mrpl57, Ankrd2, Fga, Gja1, R3hcc1l, Hars1, Rbm3, Tnfrsf9, Cyp11b2, Zfp750, Ttc1, Tenm1, Man2a1, Ints7, Rpap3, Rassf1, Psmc5, Fgf23, Slc6a8, Qsox1,
Zswim4, Agap1, Pbx3, Ptk2, Psmd10, Tle3, Foxp4, Dbn1, Ralgapa2, Psmd8, Tacc1, Nfkbiz, Fhl3, Tpm4, Tnfrsf1a, Taf2, Itih4, Ppp2r5b, Zcchc9, Slc39a10, Phf20l1, Xtbd1, Rtl9, Pdss1, Cdkn1a,
Fbxw9, Vamp5, Ldha, Arl2, Dnajc10, Cry1, Cp, Glipr2, Enc1, Npnt, Rhno1, Shisa5, Runx1, Lsg1, Thbd

Down-regulated or lower (946):
A1cf, Aadac, Aadat, Aagab, Aamdc, Aard, Aars2, Abat, Abcb10, Abcb11, Abcb6, Abcc2, Abcc3, Abcc6, Abcc9, Abcd1, Abcd2, Abcg8, Abhd14a, Abhd14b, Abhd18, Abhd2, Abtb1, Abtb3, Acaa1a,
Acaa2, Acad10, Acadsb, Aco1, Acot12, Acot13, Acp6, Acsl1, Acsl5, Acsm1, Acsm5, Acss3, Actr6, Acy1, Acy3, Adamts13, Adcy5, Adgra3, Adgrl1, Adi1, Afm, Afmid, Agl, Agmat, Agmo,
Agxt, Ahsg, Aifm3, Ajap1, Ak2, Akr1d1, Akr7a5, Alad, Alb, Aldh2, Aldh4a1, Aldh5a1, Aldh6a1, Aldh7a1, Aldh9a1, Alk, Als2, Amacr, Amdhd2, Amt, Angptl2, Angptl3, Angptl6, Ank, Apba2,
Aplp2, Apoa2, Apoc1, Apoc4, Apoe, Apom, Aqp11, Aqp8, Aqp9, Arhgap12, Arhgap19, Arhgap42, Arhgef37, Arhgef40, Arhgef9, Arl6ip1, Armh2, Arrdc3, Arsb, Art4, Arvcf, Asah2, Ascc1, Asgr2, Aspdh,
Astn2, Atg3, Atl3, Atosa, Atp11c, Atp23, Atp6v0d2, Auh, Awat2, Azgp1, Azin1, Banp, Bbox1, Bche, Bco2, Bcs1l, Bdh1, Bdnf, Bloc1s5, Bltp2, Bmp5, Bphl, Brd3, Bri3bp, Btbd2,
C1qtnf2, C2cd2, C6, C8g, Ca1, Ca5a, Ca8, Cab39l, Cadm3, Card6, Carnmt1, Ca3, Cbx2, Ccdc107, Ccdc3, Ccdc30, Ccdc85b, Ccl27a, Ccnd1, Ccny, Ccs, Cct4, Cd164, Cd1d1, Cd207,
Cd300lg, Cd5l, Cd82, Cd99l2, Cdadc1, Cdh18, Cdh2, Cdkl5, Cdkn1c, Cds2, Cdx4, Cenpx, Cep15, Cep250, Cep68, Cep70, Cert1, CES3, Cfap20, Cfi, Chdh, Chek2, Chn2, Cib2, Cisd1,
Clcn2, Cldn5, Clec4g, Clmn, Cmtm6, Cmtm8, Cnnm3, Cnst, Coa5, Coasy, Cog4, Cog5, Col14a1, Col18a1, Col24a1, Col4a3, Colec10, Colec11, Colec12, Copg2, Coq8a, Coq9, Cpn2, Cpq, Cpt1a,
Creg1, Crocc, Cryz, Cs, Ctdsp1, Ctsf, Ctsh, Cwf19l1, Cyb5a, Cyb5b, Cyb5r3, Cygb, Cyp19a1, Cyp27a1, Cyp2e1, CYP2F1, Cyp46a1, Cyp4v3, Cyp4x1, Cys1, D130043K22Rik, D2hgdh, Daglb, Dapk2, Dazl,
Dbp, Dcaf11, Dclk3, Ddah1, Decr2, Dennd2a, Deptor, Dgkz, Cit, Dhdh, Dhfr, Dhrs3, Dhrs7, Dhtkd1, Dlat, Dlc1, Dmac2, Dmgdh, Dnah5, Dnajc28, Dnph1, Dock8, Gpt, Dpp4, Dpyd,
Dpys, Dqx1, Dsg2, Dspp, Dut, Dynll2, Dynlt3, Ece1, Echdc3, Echs1, Ecm1, Eef2k, Efemp1, Ehd3, Eif4b, Eif4ebp2, Ell3, Elovl2, Elovl5, Emc9, En2, Enox2, Epb41l4b, Epm2a, Epor,
Erbb4, Etaa1, Etfa, Etfrf1, Etnppl, Exd2, F13b, F7, F8, F9, Faah, Fabp1, Fabp7, Fads1, Fads2, Fads3, Fah, Fam149b, Fam185a, Fam193b, Fam219b, Fam47e, Fam89a, Fam8a1, Fbln5,
Fbxo21, Fbxo3, Fdx1, Fech, Fgfrl1, Fggy, Fign, Fkbp4, Fkbp9, Fmc1, Fmo1, Fmo3, Fn3k, Foxo4, Fxyd1, Fyco1, Fzd8, Gabarapl1, Galm, Galnt4, Gamt, Ganc, Gas1, Gatb, Gcat,
Gcdh, Gcgr, Gch1, Gchfr, Gclm, Gcsh, Rgs16, Ggcx, Ghrl, Gid4, Gjb1, Glo1, Glud1, Glul, Gm2a, Gne, Gnpda1, Got2, Gpat2, Gpd1l, Gphn, Gpld1, Gpr12, Gpr155, Gprc5c,
Gprin3, Grb7, Gria1, Grik5, Grsf1, Gstk1, Gsto1, Gstt1, Gstz1, Gtf2i, Gucy1a1, Gys2, Gzf1, H2az2, Haao, Hacd4, Hadh, Hao1, Hao2, Hars2, Haus4, Hc, Hcfc1r1, Hdac11, Hdac6,
Hdhd2, Hebp1, Hectd3, Hemk1, Hexa, Hexb, Hgfac, Hibadh, Hibch, Hint3, Hmgcs2, Hnmt, Hnrnpc, Homer2, Hp1bp3, Hpd, Hpgd, Hsd11b1, Hsd17b11, Hsd17b6, Hsd17b8, Hsd3b7, Hspd1, Hykk, Iah1,
Icos, Idh1, Idh2, Idh3b, Ids, Ift140, Ift172, Ift46, Ift70b, Igfals, Igfbp2, Il1rap, Ilk, Ing4, Inmt, Iqgap2, Irx1, Isoc1, ISOC2, Itga1, Itga8, Itgad, Itgb5, Itm2b, Bri3,
Itpr2, Ivd, Izumo4, Jmjd8, Kank2, Kat2b, Kcna2, Kcnab2, Kcnj16, Kcnk10, Kcnn1, Kctd2, Kdm1b, Kdsr, KIAA0040, Kif1b, Klb, Klc4, Klhl13, Klhl23, Klkb1, L2hgdh, Lactb, Lactb2, Lama1,
Lamp2, Lcn8, Ldb2, Lect2, Lifr, Lin7a, Lipa, Lipc, Lrat, Lrit1, Lrit2, Lrp3, Lrp4, Lrrc3, Lrrc4c, Lrrc56, Lypla1, Lztr1, Macrod1, Madd, Magix, Man1a, Man2a2, Man2b1, Maob,
Map3k4, Gckr, Mapt, Marchf8, Masp2, Mbl2, Mblac2, Mcc, Mccc1, Mccc2, Mcee, Mdfic2, Mettl17, Mettl26, Mfsd1, Mgll, Mgst3, Mip, Mipep, Mkln1, Mlxipl, Mme, Mmp15, Mmut, Mob3b,
Mospd2, Mpc1, Mpc2, Mpdz, Mplkip, Mpped1, Mpzl2, Mrc1, Mrnip, Mroh2a, Mroh7, Mrpl14, Mrps35, Msh3, Msrb2, Mtarc2, Mterf2, Mthfd1, Mthfs, Mtif3, Mtrfr, Mtss2, Mtx3, Mycbp2, Myh11,
Myh7b, Myl9, Mylk, Myo1e, Myo6, Myorg, N4bp2l1, Naa35, Naaladl2, Nadk, Nadk2, Nat8l, Ncmap, Ndc1, Ndfip1, Ndrg2, Ndufaf1, Ndufaf6, Ndufs1, Nectin3, Nfix, Ngef, Ngfr, Nhsl3, Nipsnap1,
Nit2, Nme3, Nme4, Notum, Nox4, Npc1, Cnp, Npr2, Npr3, Nqo2, Nr1d1, Nrep, Hrg, Nrn1, Nrxn1, Nrxn2, Nsmce4a, Nthl1, Ntm, Ntn3, Ntn4, Nucb1, Nudt13, Nudt2, Nxpe2,
Ociad2, Ocln, Olfml1, Oma1, Or2h2, Or51f1, Or52h1, Ormdl1, Otc, Otud1, Oxld1, P2ry1, P2ry4, Pah, Pamr1, Pank1, Paox, Papln, Papss2, Pard3, Pax5, Paxx, Pcbd1, Pcbd2, Pcca,
Pccb, Pcsk6, Pcyox1, Pde4c, Pdk2, Pdlim5, Pecr, Pex10, Pex26, Pex7, Pgap1, Pgghg, Pgm5, Pgrmc1, Phka2, Phlpp1, Pierce2, Piezo2, Pigb, Pigr, Pipox, Pitpnm2, Pklr, Pkp3, Pkp4,
Pla2g15, Plekha6, Plpp3, Plscr2, Plscr4, Pm20d1, Pmf1, Poglut3, Polg, Polg2, Rbp4, Pon1, Postn, Ppargc1b, Ppdpf, Ppm1b, Ppp1r37, Ppp1r9a, Ppp2r5d, Prdx4, Prdx5, Prelp, Prkag2, Prkcz, Prkd3,
Prkg1, Prkra, Prlr, Prnp, Proc, Prodh, Prodh2, Proz, Prpf8, Prps2, Prpsap2, Prr36, Prxl2a, Psd3, Ptcd3, Ptdss1, Pter, Ptger2, Ptgr2, Ptgr3, Pth1r, Ptk2b, Ptk6, Ptms, Ptprb,
Ptprs, Pts, Pttg1ip, Pwwp3a, Pxdc1, Pxmp2, Pygl, Rab14, Rab17, Rab5b, Rabep1, Rarres1, Rassf6, Rbl2, Rbm24, Rbp1, Rbpms2, Rcn3, Rdh10, Rdh16, Rdm1, Rdx, Recql4, Reln, Repin1,
Retreg2, Retreg3, Rgn, Rhobtb2, Rhpn2, Rida, Rilp, Rmdn1, Rmdn2, Rnaseh2c, Rnf13, Rnf141, Rnf167, Rnf208, Rnf5, Rnpepl1, Robo2, Ropn1l, Rpp40, Rragd, Rtn4ip1, Rwdd3, Rxfp3, Rxrg, S100a10,
Sap18, Sar1b, Sardh, Sbk1, Sc5d, Scnn1a, Scrn2, Scrn3, Sdc2, Sdha, Sdr42e1, Sdr9c7, Sec14l2, Selenop, Sema3d, Sephs2, Sepsecs, Septin4, SERF1B, Serpina6, Serpinc1, Serpind1, Serpinf1, Sesn1, Setd3,
Setdb1, Sft2d2, Sfxn5, Sgms2, Sgpp2, Sh2d4a, Sh3bp5l, Shank2, Shmt1, Siae, Sigmar1, Sirt3, Sirt5, Sirt7, Skp1, Slc10a1, Slc10a5, Slc12a9, Slc16a10, Slc16a11, Slc16a12, Slc16a2, Slc16a7, Slc17a4, Slc1a2,
Slc22a7, Slc25a10, Slc25a13, Slc25a21, Slc27a2, Slc27a5, Slc27a6, Slc29a1, Slc2a2, Slc31a1, Slc35b2, SLC35E2B, Slc37a4, Slc38a3, Slc38a4, Slc39a8, Slc40a1, Slc67a1, Slc6a13, Slc6a16, Slc9a9, SLCO1B3, Smad7, Smarcal1, Smarcd2,
Smc1a, Smim10l1, Smpd2, Smpdl3a, Sms, Sned1, Sntg2, Snx14, Snx2, Snx21, Sod1, Sorcs3, Sord, Sox5, Spag4, Spag7, Spata22, Spata2l, Spata6l, Spc24, Srbd1, Srd5a2, Srgap3, Srpx2, Ssbp3,
Sspn, Stag2, Stap1, Stard5, Stard8, Stard9, Stat5b, Stbd1, Stradb, Stx17, Suclg1, Suclg2, Sucnr1, Suds3, Sugct, Sult1a1, Surf1, Svil, Svip, Syce2, Syne1, Syne2, Syt1, Tafa1, Tafazzin,
Tagln, Taok3, Tars3, Tbc1d10a, Tbc1d2b, Tbc1d32, Tbc1d9b, Tcea3, Tcf21, Tcf7, Tcn2, Tdp2, Tent5c, Tert, Tfcp2l1, Tff3, Tgfbi, Tgfbrap1, Thnsl2, Thrb, Timcc, Tk1, Tlcd1, Tlcd2, Tln2,
Tm7sf2, Tmbim6, Tmem106b, Tmem131l, Tmem14a, Tmem184a, Tmem204, Tmem205, Tmem220, Tmem273, Tmem35b, Tmem50a, Tmprss6, Tmtc4, Tnfrsf19, Tom1l2, Tpcn1, Tpk1, Tpm2, Tprkb, Trem2, Trpc3, Trub1, Tspan15, Tst,
Ttc21b, Ttc28, Ttc39c, Ttl, Ttll10, Ttr, Txndc16, Txnl4b, Tzmp1, Ube2h, Ube2r2, Ugp2, Ugt3a1, Ulk2, Umad1, Umps, Upp2, Uqcc6, Usf2, Ushbp1, Usp40, Vipr1, Vkorc1, Vps9d1, Vsig4,
Wdfy2, Wdr11, Wdr86, Wdtc1, Wfdc1, Wrn, Wscd1, Wwp1, Xkr8, Xpc, Xylb, Zdhhc14, Zdhhc9, Zfand1, Zfhx4, Zfp385b, Zfp385c, Zfp706, Zkscan4, ZNF454, Zranb3
